SPO11
Homo sapiens, Harmonizome dataset CM4AI KOLF21J CRISPRi Gene Perturbation Atlas

SPO11 meiotic protein covalently bound to DSB. Meiotic recombination and chromosome segregation require the formation of double-strand breaks (DSBs) in paired chromosome homologs. During meiosis in yeast, a meiotic recombination protein is covalently-linked to the 5' end of DSBs and is essential for the formation of DSBs. The protein encoded by this gene is similar in sequence and conserved features to the yeast meiotic recombination protein. The encoded protein belongs to the TOP6A protein family. Several transcript variants encoding different isoforms have been found for this gene, but the full-length nature of only two of them have been described. [provided by RefSeq, Jul 2008] (NCBI Entrez Gene Database, 23626)

Set type: gene perturbation
Association: gene-gene perturbation associations by differential expression of gene A following perturbation of gene B
Measurement: gene expression by RNA-seq

Increased expression (249):
ZNF492, ADGRD1, NPAS4, HBZ, SIGLEC15, KCND3, SLC28A3, PCDH12, NUTM2A, IL5, NGB, TRIM55, FNDC9, PCDHA7, GFI1B, OR52A5, CAMK2B, LRRC74B, SP6, CCNI2, ANXA8, GARIN1A, BTBD16, SPEGNB, OXER1,
KLK4, TMEM52B, ADTRP, ROBO4, PRSS22, TPH1, EPPIN, GLUD2, MUC1, TMEM87B, SERPINA11, TRIM15, IL22RA1, CNTNAP4, GNLY, CCL5, KCNJ9, TYRP1, CPLX3, ATOH1, CCHCR1, LVRN, HIC1, CCDC38, HES2,
NWD2, NCKAP1L, CCDC87, SLC39A4, TRIM74, C19orf67, GYPB, TUBB1, TNFAIP3, ASB10, MPP4, SLC26A9, SPMIP1, FOXN4, MYZAP, C1QTNF9B, PROZ, OR1C1, SRPK3, GRAP, UGT2B4, ZNF705A, IL7R, CCER2, GPX6,
ZNF593OS, LY6L, EZHIP, CFAP107, DUSP29, CFAP65, STYXL2, STING1, H2BC1, PTH1R, RGS21, CELA2A, VIT, PRB2, PCDHA5, RS1, GRXCR1, FPR3, PRB1, PLVAP, UCN, ZSCAN5B, ERVFRD-1, TNFRSF17, TCF23,
SPDYC, RASAL3, C1QTNF8, TBX3, OR2A12, OR2AT4, UROC1, CKM, CLIP4, OR52H1, ASCL2, TMEM204, DRD1, HELT, ALAS2, CHI3L2, THBD, KLK11, KRT17, COL6A5, C20orf144, GABRD, PLA2G4E, MAGEB17, KLK5,
PRSS57, PRSS56, ZNF366, PCDHGB1, CALHM3, PLET1, PKDREJ, PRM1, NIPAL4, SLC6A13, CYSLTR2, CTAGE4, UBQLNL, RAD51AP2, MAB21L1, AMMECR1L, ITGBL1, RSPH10B, NPPA, CRTAM, NUTM2B, TYR, CD8A, ABCD2, TMEM45B,
ADCY4, PSMA8, GJB6, FKBP1C, SPNS3, ZNF831, TAS2R41, ANGPTL3, GOLGA8N, GPRC5D, RIIAD1, CLCA4, NYX, CALR3, CFB, LST1, CTXN2, SLC4A1, GH1, GSTA1, DLX3, DLX2, CTSS, CHRM4, BCL2L15,
PSG7, RBBP8NL, OR2J3, RAD9B, SMPDL3B, PDE7B, GABRG1, HERC3, SEPTIN6, DERL3, SEPHS2, GOLPH3, KRTCAP3, LCA5, EMC7, APOE, TBP, ZNF699, ZNF836, SNTG2, SLC39A9, PPAN, ALX1, ACE, SMIM10L1,
ASRGL1, SPATA2, DDX1, LYST, CACNA1B, HAPLN3, ZNF696, ST14, SDSL, R3HDML, TRPA1, VCPIP1, SHC3, PDHX, DIAPH2, SPI1, PTAR1, CHSY3, PLIN3, ING2, MRPS31, ZNF551, IMP3, PAPSS1, CCN1,
BRF1, C12orf76, ACD, STX8, CLDN4, CSK, MIEF1, API5, SAMSN1, ELP1, ZSWIM5, HECW1, FSTL1, ZDHHC21, DDX28, IQSEC1, MGAM, GOLGA6C, GABRR1, KLHL10, WBP2NL, ARL15, WDR47, NARS2

Decreased expression (100):
- CCDC159 (coiled-coil domain containing 159)
- LGALS9 (galectin 9)
- RUMY3 (RUMY family member 3)
- MSC (musculin)
- ASPH (aspartate beta-hydroxylase)
- LOX (lysyl oxidase)
- KBTBD12 (kelch repeat and BTB domain containing 12)
- ZNF214 (zinc finger protein 214)
- OR14A16 (olfactory receptor family 14 subfamily A member 16)
- FOXP3 (forkhead box P3)
- ALLC (allantoicase)
- TGM1 (transglutaminase 1)
- NECTIN4 (nectin cell adhesion molecule 4)
- FGF9 (fibroblast growth factor 9)
- VN1R1 (vomeronasal 1 receptor 1)
- WNT3A (Wnt family member 3A)
- NPIPA8 (nuclear pore complex interacting protein family member A8)
- OSGIN1 (oxidative stress induced growth inhibitor 1)
- PPP1R16A (protein phosphatase 1 regulatory subunit 16A)
- ALOX12 (arachidonate 12-lipoxygenase, 12S type)
- LOC390937
- MIP (major intrinsic protein of lens fiber)
- BNC1 (basonuclin zinc finger protein 1)
- IFT70A (intraflagellar transport 70A)
- OLFML1 (olfactomedin like 1)
- CREG2 (cellular repressor of E1A stimulated genes 2)
- SLC7A9 (solute carrier family 7 member 9)
- ZC3H11C (zinc finger CCCH-type containing 11C)
- ADRA2A (adrenoceptor alpha 2A)
- S100Z (S100 calcium binding protein Z)
- AFF4 (ALF transcription elongation factor 4)
- DRD2 (dopamine receptor D2)
- TRAPPC11 (trafficking protein particle complex subunit 11)
- SCT (secretin)
- WDR25 (WD repeat domain 25)
- ZNF644 (zinc finger protein 644)
- PEF1 (penta-EF-hand domain containing 1)
- SLC66A2 (solute carrier family 66 member 2)
- PDCD11 (programmed cell death 11)
- IFT25 (intraflagellar transport 25)
- SMIM36 (small integral membrane protein 36)
- DESI2 (desumoylating isopeptidase 2)
- CUBN (cubilin)
- LDHC (lactate dehydrogenase C)
- SLC1A2 (solute carrier family 1 member 2)
- LRRC17 (leucine rich repeat containing 17)
- GRK4 (G protein-coupled receptor kinase 4)
- NR4A1 (nuclear receptor subfamily 4 group A member 1)
- RAB11B (RAB11B, member RAS oncogene family)
- CD200 (CD200 molecule)
- LHFPL5 (LHFPL tetraspan subfamily member 5)
- ATP6V0E1 (ATPase H+ transporting V0 subunit e1)
- POU2AF3 (POU class 2 homeobox associating factor 3)
- ZNF276 (zinc finger protein 276)
- RNF128 (ring finger protein 128)
- C9orf153 (chromosome 9 open reading frame 153)
- WASHC3 (WASH complex subunit 3)
- ZMYM1 (zinc finger MYM-type containing 1)
- STAG3 (STAG3 cohesin complex component)
- ACTN1 (actinin alpha 1)
- ZNF106 (zinc finger protein 106)
- ZNF583 (zinc finger protein 583)
- SLC35F4 (solute carrier family 35 member F4)
- CFAP20DC (CFAP20 domain containing)
- NCLN (nicalin)
- CHP1 (calcineurin like EF-hand protein 1)
- ENPP3 (ectonucleotide pyrophosphatase/phosphodiesterase 3)
- HACL2 (2-hydroxyacyl-CoA lyase 2)
- HLA-G (major histocompatibility complex, class I, G)
- ACSF2 (acyl-CoA synthetase family member 2)
- TDRP (testis development related protein)
- CHRNA10 (cholinergic receptor nicotinic alpha 10 subunit)
- FN1 (fibronectin 1)
- IQCC (IQ motif containing C)
- ACAD9 (acyl-CoA dehydrogenase family member 9)
- TNC (tenascin C)
- ACTR5 (actin related protein 5)
- FCGBP (Fc gamma binding protein)
- CHMP1B (charged multivesicular body protein 1B)
- H2BC11 (H2B clustered histone 11)
- DDHD1 (DDHD domain containing 1)
- C1orf226 (chromosome 1 open reading frame 226)
- PLEKHB2 (pleckstrin homology domain containing B2)
- EMILIN2 (elastin microfibril interfacer 2)
- TECPR1 (tectonin beta-propeller repeat containing 1)
- RHBDF1 (rhomboid 5 homolog 1)
- TINAGL1 (tubulointerstitial nephritis antigen like 1)
- EML5 (EMAP like 5)
- FANCD2 (FA complementation group D2)
- ETFB (electron transfer flavoprotein subunit beta)
- TRIM24 (tripartite motif containing 24)
- KCNH1 (potassium voltage-gated channel subfamily H member 1)
- PAIP2B (poly(A) binding protein interacting protein 2B)
- DDX41 (DEAD-box helicase 41)
- PTGES (prostaglandin E synthase)
- NXPH2 (neurexophilin 2)
- FTSJ1 (FtsJ RNA 2'-O-methyltransferase 1)
- ZBED8L (ZBED8 like)
- LDAH (lipid droplet associated hydrolase)
- GAA (alpha glucosidase)
